Set: CPC002 HCC515 24H-t 0901317-10.0
Species: Homo sapiens
Database: Enrichr library LINCS L1000 Chem Pert
Set type: genes differentially expressed after treatment with a drug or compound
Resource: https://clue.io/

Up-regulated or higher (49):
- LSM14A (LSM14A mRNA processing body assembly factor)
- HAVCR1 (hepatitis A virus cellular receptor 1)
- DTNA (dystrobrevin alpha)
- FERMT2 (FERM domain containing kindlin 2)
- BMP8B (bone morphogenetic protein 8b)
- NOTCH1 (notch receptor 1)
- IGF1R (insulin like growth factor 1 receptor)
- ACTB (actin beta)
- SYT11 (synaptotagmin 11)
- CYB5B (cytochrome b5 type B)
- DEFB1 (defensin beta 1)
- AP2S1 (adaptor related protein complex 2 subunit sigma 1)
- AOX1 (aldehyde oxidase 1)
- ITGA2B (integrin subunit alpha 2b)
- KNG1 (kininogen 1)
- AOAH (acyloxyacyl hydrolase)
- CDV3 (CDV3 homolog)
- CPN2 (carboxypeptidase N subunit 2)
- ARID4B (AT-rich interaction domain 4B)
- DNAH3 (dynein axonemal heavy chain 3)
- IL16 (interleukin 16)
- LGALS8 (galectin 8)
- ANGPT2 (angiopoietin 2)
- CALU (calumenin)
- MACIR (macrophage immunometabolism regulator)
- ATP2C1 (ATPase secretory pathway Ca2+ transporting 1)
- TAPBPL (TAP binding protein like)
- PGM5 (phosphoglucomutase 5)
- PNLIPRP2 (pancreatic lipase related protein 2 (gene/pseudogene))
- LOC100287387 (uncharacterized LOC100287387)
- BABAM2 (BRISC and BRCA1 A complex member 2)
- FAM234B (family with sequence similarity 234 member B)
- SSBP2 (single stranded DNA binding protein 2)
- ZNF10 (zinc finger protein 10)
- GUF1 (GTP binding elongation factor GUF1)
- NKAPD1 (NKAP domain containing 1)
- AASS (aminoadipate-semialdehyde synthase)
- SYT1 (synaptotagmin 1)
- TM4SF1 (transmembrane 4 L six family member 1)
- KLHDC8A (kelch domain containing 8A)
- ALG12 (ALG12 alpha-1,6-mannosyltransferase)
- CYLC1 (cylicin 1)
- CCND2 (cyclin D2)
- FHL1 (four and a half LIM domains 1)
- IFNA2 (interferon alpha 2)
- BRD3OS (BRD3 opposite strand)
- AKAP13 (A-kinase anchoring protein 13)
- CLTB (clathrin light chain B)
- APOBR (apolipoprotein B receptor)

Down-regulated or lower (37):
- ACADL (acyl-CoA dehydrogenase long chain)
- AGK (acylglycerol kinase)
- ALOX5AP (arachidonate 5-lipoxygenase activating protein)
- APOC4 (apolipoprotein C4)
- AREG (amphiregulin)
- ASGR2 (asialoglycoprotein receptor 2)
- ATP6V0E1 (ATPase H+ transporting V0 subunit e1)
- AVEN (apoptosis and caspase activation inhibitor)
- BNC2 (basonuclin zinc finger protein 2)
- BRCA2 (BRCA2 DNA repair associated)
- CDK16 (cyclin dependent kinase 16)
- DPYSL4 (dihydropyrimidinase like 4)
- DRD1 (dopamine receptor D1)
- FAM120A (family with sequence similarity 120 member A)
- HUNK (hormonally up-regulated Neu-associated kinase)
- HUS1 (HUS1 checkpoint clamp component)
- IARS2 (isoleucyl-tRNA synthetase 2, mitochondrial)
- IDH2 (isocitrate dehydrogenase (NADP(+)) 2)
- IFNGR1 (interferon gamma receptor 1)
- IFT122 (intraflagellar transport 122)
- IGFBP1 (insulin like growth factor binding protein 1)
- IGFBP2 (insulin like growth factor binding protein 2)
- ITGA8 (integrin subunit alpha 8)
- KDELR2 (KDEL endoplasmic reticulum protein retention receptor 2)
- KIF5C (kinesin family member 5C)
- NENF (neudesin neurotrophic factor)
- NFKBIE (NFKB inhibitor epsilon)
- NOLC1 (nucleolar and coiled-body phosphoprotein 1)
- NPAS2 (neuronal PAS domain protein 2)
- PDIA6 (protein disulfide isomerase family A member 6)
- PLEKHH3 (pleckstrin homology, MyTH4 and FERM domain containing H3)
- PLP2 (proteolipid protein 2)
- PUM2 (pumilio RNA binding family member 2)
- PYCR3 (pyrroline-5-carboxylate reductase 3)
- RBCK1 (RANBP2-type and C3HC4-type zinc finger containing 1)
- TMED10 (transmembrane p24 trafficking protein 10)
- ZNF862 (zinc finger protein 862)
